CPD003 PC3 6H-piretanide-10.0
Homo sapiens, Enrichr library LINCS L1000 Chem Pert

Set type: genes differentially expressed after treatment with a drug or compound
Resource: https://clue.io/

Up-regulated or higher (49):
GABRA4, IER3IP1, ADH6, CCL5, IFT81, CNOT3, SOX11, DICER1, AZGP1, COMT, ARMH3, YJU2, GART, AURKA, EHMT1, ADAR, CNOT8, FOXG1, IMPG1, FTSJ1, CPNE1, GLP1R, EPHB2, DNAJC4, CYLC1,
REEP4, ADRB2, DTNB, RETREG2, CRYGA, AKR1C1, FAM120A, TMEM267, BMP7, ASAP3, PIK3R4, PKLR, GNAS, CBX8, PUDP, LYN, DDX27, PPID, BORCS6, COPE, IL22RA1, PTPN13, EXOG, KLHL21

Down-regulated or lower (57):
PPP2R5D, FEZ2, ALG12, CCDC81, RPAIN, DKFZP434A062, ACLY, KRT31, ITFG2, ALG8, HK1, GAS8-AS1, PTMA, LOC145678, LST1, HAVCR1, KLK8, GRK6, CRB1, NRL, KCNJ12, ADM, CFH, TNFRSF11B, ITGA7,
TEAD3, L1CAM, LGR4, BTBD3, XK, ADSL, SLC25A13, ITGA5, HHLA1, IVD, TM4SF1, DOK4, KNG1, BBIP1, MACF1, NR4A2, DRD1, TXNRD1, BAZ2A, ATP2B1, TAX1BP1, ACSF2, LAMC3, TAF4, ANKRD26,
CXCL2, ALDH1L1, LOC100499177, DOCK9, CCKAR, GABBR2, DTNA
